Perturbed factor: LIN28A (DataSet_03_469)
Organism: Homo sapiens
Source: KnockTF
Method: differential expression after knockdown or knockout of a transcription factor or cofactor; direction is not given

Most changed genes, in the source's order (500):
LIMS3, FPGT-TNNI3K, TMEFF1, CNTF, ZEB2, KCNJ12, ECE2, ENKUR, CARD16, COL6A5, APLNR, ENPP2, GAGE2E, NLRP12, C6orf52, DGKB, KIAA0408, APOL3, OR8G1, DISC1, KCNJ18, PPIAL4C, STON1-GTF2A1L, PRR4, ANXA8,
ATP8B4, HIGD1B, C11orf21, SYT14, HSFX2, CATSPER2, SSX4B, STK31, CUZD1, SPACA5, POPDC3, FRG2C, SH3GL3, ZBP1, MAP1LC3C, CNNM1, OTUD6A, GGTLC1, CH25H, SEC14L4, TRIM6-TRIM34, HSD17B13, MOV10L1, INSL4, ADAMTS2,
RCAN2, SLC1A3, IGFL1, ERP27, CD27, GBP5, ZDBF2, TLR7, SLC24A5, SLC13A1, RETNLB, PSG4, TRIM49, TDRD9, HK3, ADCY10, RAB41, TUBAL3, PLA2G10, HVCN1, ZNF655, SLC5A11, PYHIN1, GNG4, ASB15,
PRAMEF6, EBI3, HOXC12, TNFRSF19, CT47A6, SCT, SELE, SLC4A10, COL22A1, DPY19L2, CSMD3, ZSCAN10, LY75, ICAM4, DDX43, INHBA, GNA15, RTP4, CDC20B, RHCG, LCN2, HTR2B, ZNF257, CAPN6, MYCN,
RAI2, HOXD11, CMPK2, JAKMIP1, PTGER2, IFNB1, FAT4, KCNJ15, RPS6KA3, FLI1, MTTP, TREH, PLCL1, SLC34A2, OR1J1, SLC17A8, DEFB126, RSAD2, F2R, CHI3L2, MUSK, OR56B1, ANXA8L1, IFIT2, CALHM2,
NOS1, IL20, TMPRSS5, CACNA2D3, GDA, UQCRHL, CMTM2, CYTH4, HNF4A, LAMA4, HKDC1, CNBD1, GPR82, NKAIN4, MMD2, SOX3, KRT17, TMEM72, SELL, IFIT3, UNC5D, PDZD9, CHGA, ARHGAP15, OR10S1,
NINJ2, HTR3E, DMP1, SLC10A4, PCDH18, TREML2, IFITM3, CYP3A4, OGN, IGFALS, L1TD1, ERAS, NID1, NAV2, ALPI, KRT84, WEE2, TRPC4, TXNDC2, CHAT, EPHX3, CA3, TEKT2, CD6, APOL1,
ZNF705A, EPS8L3, SULT1C2, CCL5, CP, SYT4, MESP2, RAMP2, APOBEC3H, GBP4, TMEM176B, KCNH4, FOXJ1, KRT5, BGLAP, CNGB1, SPACA5B, KLK11, AQP8, OR52N1, ALLC, PLD5, PSG3, GJB1, ATP4A,
CACNA1A, LIMS2, SPI1, CD1D, NPFF, MYOZ1, SLC14A2, TCF4, TAL1, OR2B6, CALN1, PSG6, ATP2B2, FOXD4L3, AKNAD1, KRTAP5-8, VIPR2, VANGL2, KLHDC7B, CCDC83, ARHGAP28, CXCL3, GPR32, PAPOLB, PLAC8,
S100A7, HSPB2, TRIML2, CACNA2D4, SCN3A, KCNE2, PPIAL4F, LIPE, IL31RA, ZMYND12, BMPR1B, KCNB2, BICC1, SCN3B, CALB2, PPIAL4G, CYYR1, CYTL1, LRRC4C, RCN3, B3GALT1, MMP9, CD34, CD300A, MIP,
MYO3B, HPD, CDH18, HLX, IQCF6, USP50, ARSH, GABRB2, CAMKV, MSH4, TRIM71, SHC4, IL7R, TLE4, ROPN1B, CLDN19, PCDH19, FBXW10, TDRD12, CALCR, IFI44L, ABLIM2, RHOU, CUBN, KCNK3,
HHIP, GPR61, EMX1, ZNF534, RGS7BP, DCAF4L2, MAMLD1, CTSW, UBA7, IL15, CXCL5, RAET1L, PLB1, CHP2, SUMO4, GCNT3, AZU1, IGFBP7, TRIM22, KLF17, GAD2, EDNRB, ALOX15B, PGLYRP4, IL32,
ARGFX, KRTAP3-1, SHE, TGM5, IGF1, ADCYAP1, FCGR3B, OASL, C10orf53, XAF1, OR1F1, CMTM3, DMGDH, MBL2, SORCS3, ANKS6, IL24, GCNT7, BTK, NEK3, TPSD1, RASSF10, PNLIPRP2, GIPC3, GSDMA,
DCLK1, FAM167B, ABCB1, ACTC1, OLIG2, BTBD16, GLOD5, CXCL1, SORCS2, ZNF843, OSR1, KRT4, EVI2A, SCRT1, LIF, C11orf91, PLSCR2, LIN28A, OR2A1, OVCH2, HCST, APOA1, HRH4, PXDNL, MAP3K15,
SORCS1, ADCY2, PURG, LGALS3BP, TP53TG3B, GBP1, CHRNA9, MUC13, AK5, ZNF280B, CT47A1, SLC6A15, PROK1, SFTPD, SLCO5A1, C1QTNF9, FSCN3, KRT6B, SRPX2, DNAJB8, GDPD4, PLA2G2F, GRM8, ITIH3, CHRM5,
FAM89A, RGS22, NDP, LGALS12, TMED6, FAM9B, CD79A, CPO, GOLGA6L1, PRAMEF2, PRAMEF11, SLC5A4, MEST, TBX4, GPX1, ZNF804A, ACTBL2, SLC16A12, NPBWR1, CCL4L2, FABP7, ABCA6, CYP7B1, TAS2R3, PXT1,
CKM, LRRC10B, SCEL, KNG1, COL9A1, SPOCK1, GALNTL6, KCTD19, PCDH15, DIRAS2, HCLS1, IFIT1, GFAP, TEKT4, DIO1, IFIT1B, GSDMC, FGF8, COL4A2, C9orf50, CLRN1, BATF2, SPATA4, RAPSN, CNTN1,
AMBP, OXER1, TAPBPL, PCSK9, ME1, SLA2, TNFAIP3, CAPSL, HYDIN, TMEM212, IZUMO4, SLC38A11, ANKRD2, ROR1, ANGPTL6, STMN4, CCDC141, FAM25C, EIF4EBP3, TRIM67, CFHR5, DAPP1, SDS, HERC5, TMEM200B,
C12orf42, ANKRD33B, ZMAT1, FCGR3A, CLDN16, ARNT2, HSD17B2, LGALS4, TMEM31, EGR2, MAF, PRRT4, GRIA4, ZMAT4, MEFV, RNF151, LGALS9, ACSL6, GPR45, ATP1A4, CYTIP, CDK15, ELOVL2, DSPP, CDH23,
CIMAP1B, TRPV5, JPH4, DGKG, PKDREJ, ASCL1, SLC15A3, TMC1, CLCNKB, DIO3, ISG15, KRT83, HSFX1, SERPINF2, ZNF80, KCNA6, ATP8B2, MYOZ3, IGF2BP1, TBR1, KCNJ3, CD37, FABP3, TSHR, LHFPL4
